Gene set: BRD-A47816767_-666_A549_24.0_h_10.0_um
Species: Homo sapiens
Database: Harmonizome dataset LINCS L1000 CMAP Signatures of Differentially Expressed Genes for Small Molecules
Set type: small molecule perturbation
Association: gene-small molecule associations by differential expression of gene following small molecule perturbation
Measurement: gene expression by L1000 assay

Increased expression (95):
GPX2, KCNJ2, CTSH, TMEM47, AREG, FSTL1, FOLH1, ALDOC, OLFM4, SYNJ2, MYRF, CAMK2N1, ZCCHC24, ALDH6A1, STC2, APOD, NEBL, ENPP2, PCK2, GSTT1, PTGER4, MSRB2, RNASE6, TBX2, RAB31,
C14orf132, PHGDH, LARP6, SPINK1, CD14, KDM7A, LGALS4, SKAP2, 1060P11.3, PLAAT4, MYLK, AK4, ADIRF, ALB, CCR2, CCDC92, DDR2, PSAT1, TP53, CLMN, RPS5, RPS6KA2, C1S, CBS, TFPI,
C1R, ZNF91, PLOD2, SLC6A8, SERPINA1, ADD3, TSC22D3, FHL2, IGFBP5, CCNI, PDGFA, RAB15, HSD17B11, TAGLN, KDM5D, RHOBTB3, AKR1C3, VEGFA, TFAP2A, OPTN, PLPP3, ADAMTS5, SRSF6, DCN, GSTM2,
MMP12, C5, DSG2, SERPINI1, CLIC3, NUPR1, EVI2A, DDX3Y, PGLS, PHYH, CA2, CYBB, EIF1AY, SERPINE1, KLF6, GUSB, TF, GBP2, GSTZ1, SAT1

Decreased expression (53):
MLLT11, S100A7, KRT14, ME1, COCH, GALNT14, TEX10, CRABP2, EMP2, MCUR1, TUSC3, SQLE, KRT6B, ACAT2, RRM2, GATA3, RUNX3, FHL1, TUBB6, STK26, KRT6A, RPL39L, TXNDC9, PEG10, NUSAP1,
TACC3, DTL, IRX5, ROBO1, FASTKD5, RAD51C, NME4, KRT15, HES1, CDC25A, RFX5, HMOX1, KRT5, CXCL14, COL2A1, ID2, OAT, HSPA1A, SYNCRIP, TM4SF1, PLK1, CENPU, EXOSC4, TSPAN13, CCT2,
NOLC1, RBMS1, KIF20A
